# MAPK3 CPC020 HCC515 6H:BRD-A13946108-001-12-2:10

Organism: Homo sapiens
Source: KEA3, L1000FWD kinase drug targets library
Content: genes that change under drugs that target the kinase (L1000)

Genes (482):
SSR3, SLC5A3, F3, SRRM2, N4BP2L2, UCHL1, SSX2IP, POT1, PLPP1, EPAS1, NAMPT, CLIC4, ACTA2, MAGEA12, UGT8, RUBCNL, RSAD2, NARS2, ABHD2, RPS17, CD24, CD53, MAOA, USP18, BASP1,
S100A7, AKR1C2, SFRP1, SMPDL3A, BCAR3, SRSF6, HPCAL1, HMGB3, ZBTB18, APLP2, LEPR, NOL4, AIM2, RAPGEF5, CTSG, MSR1, HHEX, NEFM, RNF114, CYP26B1, CDC42, TCF7, C2CD5, PBK, PHF11,
NFIB, SLCO2A1, MAP7, NT5E, SERPINB3, VNN1, CITED1, CD46, KIFBP, DCLK1, SH3BGRL, TEK, ZNF586, ACVR1B, DUSP1, RARRES1, MSLN, SGCB, TPD52, MARCHF6, LAPTM5, PITPNC1, ATP6V1B2, C4BPA, GMDS,
KLF6, ZNF638, CHI3L2, PPP2R1B, CASP2, RBM47, ALDOA, FBP1, BMP2, EMP3, KLF2, MDFIC, NR4A2, FOXC1, PI3, TNFSF10, NETO2, ZSCAN18, COG5, HYAL1, BEX1, ENPP2, ME2, SCAMP1, PLIN2,
WASHC4, CCL2, CYP11A1, HOXA5, IFIT1, CXCL8, SIK1, SLC31A2, CMAHP, NBPF10, TLR1, CSNK1A1, BMP7, TMEM123, TLR2, KIF5C, RPS4Y1, MYBPC1, LUM, THSD7A, THBS2, TEX10, CEACAM6, MYH10, MAGEA3,
EIF4G1, G3BP1, ADA, AKAP8, TLR4, CALB2, PIK3R1, CLGN, CRYBG1, RGS13, TNFAIP6, TGFB1I1, CFD, HERC5, CEACAM5, MAT2A, MFAP5, PLAC8, ANXA3, SH2D1A, F12, IGFBP6, FZD6, JADE1, ITGA4,
TSPAN7, STAT5B, LSM5, SEC24A, PGGHG, IFIT3, JAG1, WWOX, PLXNB2, CLC, PSD4, CCL8, CALR, C1S, EIF1AY, GALNT2, UAP1, CRABP2, IGFBP2, FOXA2, CA8, RTN1, KYNU, ZEB2, MGLL,
RGS5, MACROH2A1, MEIS1, SERPINB9, HS3ST1, CPE, STS, FERMT1, TGFA, GLUL, NAP1L1, NDRG1, SHROOM2, COL10A1, PLAAT1, CD59, VDAC1, MUC16, PAK1, FOSB, CAPRIN1, CHPT1, NRP1, AQP3, GREM1,
ARHGEF3, AEBP1, RRP12, CADPS2, CXCL5, SERINC5, ZBTB16, GPX1, HBEGF, CD4, MS4A1, KLRB1, IGFBP7, TRIM33, CLNS1A, ASPN, FGB, PTGS2, COQ8A, ERBB4, ALOX5, CLEC5A, JUNB, MMRN1, FZD10,
SCGB2A2, PELI1, F2R, VEGFA, KDELR3, PPP2R3A, ACKR3, PRKACB, SERPINH1, LMO4, SULF1, GBE1, KDR, STC2, EIF5, PDE10A, CTTN, DCN, FZD7, TNFAIP8, COL1A2, LIMS1, ABLIM3, SWAP70, CPS1,
OLFML2B, KRT6B, EPN2, PKM, ITGAV, ACLY, PVRIG, GNAQ, MAPK1, XIST, CD47, MTUS1, SOX9, MAP3K5, FOLR1, CTSZ, CAP2, CSGALNACT1, PLCB1, MARCHF3, DNM1L, TOB2, GSN, STEAP1, RBPMS,
KRT19, PLA2G2A, ACTN1, DPY19L1, LTBP3, ADGRG6, EGR3, THAP12, PLEKHB1, CEP70, AHR, SGK1, AK5, GPM6B, CLU, DDX17, TBC1D9, ANXA6, SUCLG2, SPINK2, SLC3A1, RRS1, TNFAIP2, DOCK10, CRISPLD2,
KRT7, PPP1R3C, TFPI, STK10, CBS, PALLD, ACTR2, RANBP9, POU2AF1, HACD2, DHCR7, AKR1C1, MAP4K4, CHST12, TNFRSF21, ELANE, CD3D, ADAM19, PTX3, MAPK7, PDGFRA, FCGR3B, CSNK1G2, PHLDA1, PLPP3,
EIF5A, CDH11, QDPR, PDE2A, SSBP2, SLC27A3, CHRDL1, RPL37A, SPINT2, GSDME, AZGP1, ESRP1, CD55, LARP4B, DEFB1, DNAJB1, FLOT1, FOS, RGS1, TRIM22, F5, PRG2, PPFIA1, SERPINF1, AKR1C3,
AK1, HMGCS1, IFI44L, CYP2B7P, LTF, DEFA4, CHI3L1, ITK, SRC, CD93, SMARCD3, MT1X, PTGDS, RNASE3, FSD1, SERPINB4, CHIC2, NXT2, COL16A1, ACAA1, PCNA, IFITM1, GAS1, SECISBP2L, NR4A3,
SPRED2, FAP, COL4A6, RPS6KA2, EFHD1, FMO2, LEF1, PFDN4, OAS2, FOXD1, P2RX5, GRK2, ETS2, MT1H, CDH13, MYOF, PTGIS, ESR1, EGLN3, KLF4, MT1F, MT2A, IFITM2, AMOTL2, SDC4,
NDUFAF3, AP1S2, SLC6A14, PSENEN, PARP2, BICD2, CYP1B1, KLF5, SEC63, PLA2G2D, TNIK, GBP2, LAT2, TFRC, IFI27, S100A8, PLXNC1, POSTN, EMX2, MICAL2, BLTP2, ANXA5, COL11A1, AP1S1, LCN2,
CORO1A, TPST2, SCGB1D2, MLF2, CEACAM7, TOX3, GOLM1, TRBC1, MT1HL1, MTSS1, DUSP22, ZFP36L2, CITED2, CD300A, MPZL2, GPRC5B, CAV2, FGG, RRAGD, PSMD2, ALG8, GBP1, PCP4, FADD, HSPA6,
CLEC2B, CXCL13, SHB, PYCARD, MAN2A1, APP, NRGN, PFKFB3, ENO2, FXYD5, CCL19, DDX3Y, SRSF5, EPX, ZW10, NEFL, PDE4D, SERPINI1, COMP, SERPINA3, HPGD, AKT3, KCTD14, SLC5A6, BPIFA1,
LSP1, SERPINA5, SLPI, CKAP4, CCNA1, LGR5, MAGEA6
